Organism: Homo sapiens
Source: Harmonizome dataset CMAP Signatures of Differentially Expressed Genes for Small Molecules
Set type: small molecule perturbation
Association: gene-small molecule associations by differential expression of gene following small molecule perturbation
Measurement: gene expression by microarray

Increased expression (99):
AK2 ALDH7A1 ALMS1 ARHGEF17 ARMC8 ARNT ATP11A B3GNT4 BMP7 BRAP CACTIN CBX7 CC2D1A CD46 CEP85 COPA CSE1L CUL7 DCUN1D4 DOK1 DRC8 DTX2P1-UPK3BP1-PMS2P11 EFNA3 ELL FBXW7
FEM1B FMOD GABPB1-IT1 GFPT2 GOLIM4 HABP4 HDGFL3 HLA-G HYAL2 IGHMBP2 INF2 IRF5 JAM3 JRKL JUN KAZALD1 KCNJ3 KLK13 LENEP LOC399491 LOC647070 LRCH4 LSM4 MARK2 MED25
METTL25B MMP17 NDUFAF7 PACS1 PBXIP1 PCGF2 PDE9A PDPK1 PHF3 PIGN PIP5K1A PLEKHM2 PLSCR3 POFUT1 PRPH PTPRCAP RAD50 RAD51B RANGRF RGS10 RPL23AP32 RSL1D1 SCARB1 SETD6 SGCE
SH3BP2 SHANK2 SIVA1 SLC25A22 SLC35A2 SLCO3A1 ST7 STAT5B SUPT20H TAOK1 TAPBP TMEM63A TOP3A TRPC4AP TSPAN9 TTC38 TTI1 U2AF2 UBE2G2 UBOX5 USP22 WSB1 ZFR ZNF586

Decreased expression (98):
ABCC4 ABLIM3 AHDC1 AP3M2 ARC C10orf88 C14orf132 C1orf159 CAPN5 CD82 CDH18 CENPC CHKB CSTA CTDSP1 DGAT1 DGKE F3 FMO4 FOXD1 FSD1 FURIN GAR1 GMEB1 GNB1L
GNL3LP1 GPS1 GTF2I HOXC8 IKZF5 IREB2 IRF6 IRF9 KIF13A KLHL25 LRFN3 LRP5L MAPKBP1 METTL8 NAV2 NDST2 NPTX1 NPY1R NYNRIN ODAD2 OSGEPL1 OTUB2 OVGP1 PAIP2B PIGQ
PIM1 PIN1 PLCB3 PLEKHG6 PODNL1 PODXL2 POLR3D PRRG4 PTDSS2 QTRT1 RAB3IL1 RFTN1 RFX7 RIPK1 RNASEL RPL13P5 S100A4 SCO2 SLC12A9 SLC22A4 SLC25A40 SMARCB1 SMPD2 SPAG7 SPIDR
SSR3 TARS2 TCTN2 TESK1 TMC5 TMEM254 TMOD3 TMPRSS3 TPST2 TRAPPC11 TRAPPC14 TRIM32 TRIM45 TRPM4 UBE2S VPS28 WLS XAB2 ZMAT5 ZNF204P ZNF211 ZNF227 ZNF432

Gene list: PHA-00846566E-7081
